Organism: Homo sapiens
Source: Harmonizome dataset NIBR DRUG-seq U2OS MoA Box Gene Expression Profiles
Set type: drug perturbation
Association: gene-drug perturbation associations by differential expression of gene following drug perturbation
Measurement: gene expression by RNA-seq

Increased expression (1):
FAM110A

Gene list: BB-63-AW70_0.1uM
Dose=0.1uM, 9-Chloro-2-(furan-2-yl)-[1,2,4]triazolo[1,5-c]quinazolin-5-amine, Adenosine Receptor Antagonists targeting ADORA1, ADORA2A, ADORA2B, ADORA3 (Novartis, 2690)
Link: https://pubchem.ncbi.nlm.nih.gov/compound/2690
